Organism: Homo sapiens
Source: Enrichr library LINCS L1000 CRISPR KO Consensus Sigs
Set type: genes differentially expressed after knockdown, knockout, mutation or overexpression of the named gene
Resource: https://maayanlab.cloud/sigcom-lincs/#/Download

Up-regulated or higher (246):
ABCA8, ABLIM1, ACAA1, ACKR3, ADA, ADAMTS5, ADGRE5, ADH1B, ADH1C, ADM, ADRA2A, AK4, AKAP12, AKR1B10, ALB, ANXA1, AQP3, ARHGEF6, ARL14, ARPC1B, ASS1, ATF3, AUTS2, BAMBI, BBOX1,
BCL3, BFAR, BHLHE41, BLNK, BMP2, C1S, C3, CA2, CA4, CARD10, CARMIL1, CAV1, CCNL1, CDH1, CDKN1A, CEACAM1, CFI, CHEK2, CLCA4, CLDN8, CLTB, CLU, CNN2, CORO1A, COX4I1,
CRABP1, CRABP2, CRYAB, CSRP2, CSTA, CX3CL1, CXCL12, CXCL2, CYP27B1, DAXX, DDX21, DENND3, DEPP1, DIPK1A, DNAJA3, DNAJC2, DST, DTNA, EDN3, EEF1A2, EIF4EBP1, EIF5A, ENPEP, ETHE1, FABP7,
FAIM, FCGBP, FGF1, FGFBP1, FGFR1, FHL1, FKBP11, FNDC3B, FOXE1, FXYD3, GABRP, GAL, GAP43, GBP2, GLDC, GLIPR1, GPM6B, GRAMD2B, GRIA2, GRK5, GSTA1, GSTK1, HILPDA, HK2, HMGCS2,
HSP90AA1, HSPA1A, HSPB1, HSPD1, IER2, IGF1R, IKBKE, IL1RN, IL32, INSR, IRF1, ISG20, ITM2C, KCNJ16, KCNK12, KIF5C, KLF2, KLF6, KLF7, KRT13, KRT15, KRT17, KRT23, KRT6A, LASP1,
LGALS4, LTF, MAB21L1, MAOB, MAP1LC3B, MARCKS, MBD2, ME2, MEOX2, MFAP5, MKNK2, MMP9, MPPED2, MSX1, MT1E, MT1F, MT1G, MT1H, MT1HL1, MT1M, MT1X, MT2A, MTCL1, MTUS1, MVP,
NES, NOLC1, NPM1, NRCAM, NRN1, NTRK2, OPHN1, OXTR, PADI2, PDE4B, PDE8B, PEG3, PFKFB3, PHLPP1, PI3, PLAC8, PLEKHJ1, PLIN2, PLP1, PLPBP, PLSCR4, PODXL, PRSS16, PSMA7, PTHLH,
PUF60, PXDN, RASSF1, RCAN1, RET, RGS5, RNASET2, RND3, RNF128, RNPS1, RRAD, S100A7, S100A8, SCD5, SCGB1D2, SCGB2A1, SCGB2A2, SELENOP, SERPINA1, SERPINA3, SERPINA5, SERPINB1, SERPINB5, SFRP1, SLC16A2,
SLC22A4, SLC22A5, SLC2A1, SLC2A10, SLC2A5, SLC4A4, SLPI, SPRR1B, SPRR3, SRPX2, SSBP2, SSR3, STC2, STK10, STMN2, STOM, STX16, TAGLN, TARBP1, TBC1D1, TCP1, TF, TFF1, TIMM17B, TMEM176B,
TMEM45A, TMT1A, TNIP1, TOX, TPBG, TPM2, TRAF3IP2, TRIM36, TSC22D2, TUBB2B, TXNL1, UGT2B28, VAMP1, VSNL1, WDR1, WDR7, XPO7, YTHDF1, ZBTB35, ZIC1, ZYX

Down-regulated or lower (247):
ABCB6, ABCC4, ACACA, ACSL1, ACSL3, ACTL6A, ADO, AGPAT5, AGR2, AHR, AKR7A2, ALDH3A2, APLP2, APOD, AR, ARG2, ARL4A, ATF1, BAD, BMI1, C2, C4BPA, CAMK1, CAMKK2, CCDC92,
CCL13, CCL18, CD40, CD46, CD52, CD9, CDC42EP3, CDH11, CEACAM6, CHAC1, CHN2, CIT, CLGN, CNPY3, COCH, COL4A5, COMP, CRISP3, CRYM, CST1, CST4, CXCL11, CXCL9, CYP51A1, DEGS1,
DHCR24, DLG5, DMBT1, DOCK4, DVL1, EFHC2, ELOVL5, EML3, ENC1, EXPH5, FADS1, FADS2, FAM117A, FASN, FBXO28, FCER1A, FCGR2B, FCGR2C, FDPS, FGG, FLG, FXYD2, G3BP2, GLB1L2, GLS,
GNA11, GNAI1, GNG10, GNG11, HDC, HGSNAT, HMGB3, HMGCS1, HOXB2, HOXB6, HPCA, HS2ST1, HS3ST1, HSD17B12, IFT57, IGFBP1, IL1R1, ILF2, INPP5A, INSIG1, IPO13, ITGA2B, ITGAE, ITGB3BP, KDELR2,
KDELR3, KIF5B, KLK11, KLK2, KLK3, LBR, LCN2, LDOC1, LEF1, LGR4, LGR5, LRFN4, LSS, LTBP1, LTBP3, MAD2L1, MAGED1, MAOA, MAP7, MFF, MFHAS1, MGAT2, MICAL2, MIF, MIOS,
MLPH, MRPL12, MSMB, MSMO1, MYO5C, NBL1, NBPF10, NFATC3, NINJ2, NKX3-1, NOTCH2, NPTN, NPY, NRGN, NRP1, NSL1, NSMF, NVL, NXN, P4HTM, PAGE4, PAPSS1, PCP4, PDE10A, PDGFC,
PENK, PERP, PFKL, PHACTR2, PHTF2, PLAT, PLD3, PLPPR1, PMP22, POLE2, POLR2L, PPA2, PPP3CA, PRDX4, PRKAR1A, PRUNE1, PTGS2, PTK7, QPCT, RACGAP1, RALGAPA1, RAMP1, RDH11, RECQL, REXO2,
RGS2, RIN2, RNASE1, RNF130, RNF144A, RNF43, RPA1, RPS4Y1, RPS5, RTN3, RXRA, S100A4, SC5D, SCD, SEC23A, SELENOF, SERINC5, SERPINE2, SFN, SGMS1, SH3BGRL, SIM2, SLC26A2, SLC37A4, SLC38A6,
SLCO1B3, SMYD3, SOAT1, SPAG16, SPOCK1, SPON2, SPP1, SPTSSA, SQLE, SREBF2, SRP54, SRP9, ST18, STEAP1, SUCO, SUN1, TBL1X, TCEAL9, TFAM, TGFB1, TGM2, THAP12, TM7SF2, TMC5, TMEM106B,
TMEM106C, TMEM123, TMEM126B, TMEM14B, TMEM158, TOB1, TOX3, TPSAB1, TPSB2, TRAPPC4, TSPAN4, TSPYL5, TUBA1A, TXNDC9, UBA2, UBB, UTP18, WWC3, YME1L1, ZBTB18, ZFP36L1, ZWINT

Gene list: FAP
